Gene list: CPC013 NEU 24H-BRD-K97764662-10.0
Species: Homo sapiens
Database: Enrichr library LINCS L1000 Chem Pert
Set type: genes differentially expressed after treatment with a drug or compound
Resource: https://clue.io/

Up-regulated or higher (50):
- SNCA (synuclein alpha)
- CD209 (CD209 molecule)
- CEP85 (centrosomal protein 85)
- ARID4B (AT-rich interaction domain 4B)
- BMP1 (bone morphogenetic protein 1)
- GABBR2 (gamma-aminobutyric acid type B receptor subunit 2)
- DPYSL4 (dihydropyrimidinase like 4)
- ATP2A3 (ATPase sarcoplasmic/endoplasmic reticulum Ca2+ transporting 3)
- DUOX2 (dual oxidase 2)
- AKAP13 (A-kinase anchoring protein 13)
- ATN1 (atrophin 1)
- CRB1 (crumbs cell polarity complex component 1)
- C5 (complement C5)
- PDE4DIP (phosphodiesterase 4D interacting protein)
- ASMTL (acetylserotonin O-methyltransferase like)
- EZR (ezrin)
- CDT1 (chromatin licensing and DNA replication factor 1)
- PMS2P3 (PMS1 homolog 2, mismatch repair system component pseudogene 3)
- CENPN (centromere protein N)
- CEP97 (centrosomal protein 97)
- CTF1 (cardiotrophin 1)
- DCAF7 (DDB1 and CUL4 associated factor 7)
- EYA2 (EYA transcriptional coactivator and phosphatase 2)
- SYNGR3 (synaptogyrin 3)
- ACSBG1 (acyl-CoA synthetase bubblegum family member 1)
- ITGBL1 (integrin subunit beta like 1)
- ALG8 (ALG8 alpha-1,3-glucosyltransferase)
- HAUS5 (HAUS augmin like complex subunit 5)
- DYNC2LI1 (dynein cytoplasmic 2 light intermediate chain 1)
- ITGB5 (integrin subunit beta 5)
- DCUN1D4 (defective in cullin neddylation 1 domain containing 4)
- ASPN (asporin)
- RBM15B (RNA binding motif protein 15B)
- UGDH (UDP-glucose 6-dehydrogenase)
- ASRGL1 (asparaginase and isoaspartyl peptidase 1)
- SPINK2 (serine peptidase inhibitor Kazal type 2)
- BECN1 (beclin 1)
- ARID1A (AT-rich interaction domain 1A)
- CROCC (ciliary rootlet coiled-coil, rootletin)
- AKT3 (AKT serine/threonine kinase 3)
- AAGAB (alpha and gamma adaptin binding protein)
- MVB12B (multivesicular body subunit 12B)
- STXBP2 (syntaxin binding protein 2)
- TCERG1 (transcription elongation regulator 1)
- COPS8 (COP9 signalosome subunit 8)
- ADH5 (alcohol dehydrogenase 5 (class III), chi polypeptide)
- PSMA2 (proteasome 20S subunit alpha 2)
- ADAMTS8 (ADAM metallopeptidase with thrombospondin type 1 motif 8)
- GRID2 (glutamate ionotropic receptor delta type subunit 2)
- HESX1 (HESX homeobox 1)

Down-regulated or lower (59):
ATP5MJ, BDH2, HNRNPL, CALCRL, TASP1, AGRN, PPID, STAMBP, ZNHIT2, ZCCHC24, DCAF11, MFNG, ATP5F1D, PPIB, CASP1, IL12A, IQCH, HTR2C, NR3C2, TANC2, RBCK1, CELSR3, NOX1, MYL9, ATP2A3,
CD58, ARHGAP33, SLC22A17, COL11A2, ACKR4, LLPH, CFAP410, NUP188, CHML, EMILIN1, WFDC8, LILRA6, GYG2, ISYNA1, KRAS, YIF1B, DLD, TALDO1, FAM184A, CCL17, NSMAF, AICDA, CBFA2T2, CCNC, POU3F1,
NR3C1, C10orf95, DLEC1, ARHGEF2, SENP6, ASGR2, BEX4, TWF2, EXT1
